Gene set: BB-55-JH29_10uM
Species: Homo sapiens
Database: Harmonizome dataset NIBR DRUG-seq U2OS MoA Box Gene Expression Profiles
Description: Dose=10uM (Novartis)
Set type: drug perturbation
Association: gene-drug perturbation associations by differential expression of gene following drug perturbation
Measurement: gene expression by RNA-seq

Increased expression (46):
RNF181 VAPA CDC20 MRPL37 KRT18 PPDPF RPS16 LGALS1 NDUFA11 TIMP1 RPS15 RPL18 AP1M1 GUK1 WBP1 BLVRB COX8A HMGA1 TPM2 HSPB1 CA3 RPL15 NDUFB10 C12orf57 TMEM119
RUVBL2 NDUFS8 SSR4 COPE NDUFA13 ZNRD2 YIF1A MICOS13 EIF5AL1 TBCB RPS5 IFITM3 ECI1 TUBB4B PLEC CCNI NAA38 COX6B1 GSDMD ATOX1 CAMTA1

Decreased expression (82):
- RPL9 (ribosomal protein L9)
- MKNK2 (MAPK interacting serine/threonine kinase 2)
- HLA-B (major histocompatibility complex, class I, B)
- ARL2BP (ARF like GTPase 2 binding protein)
- FAM168B (family with sequence similarity 168 member B)
- SNX2 (sorting nexin 2)
- RPL23A (ribosomal protein L23a)
- SELENOS (selenoprotein S)
- CDKN3 (cyclin dependent kinase inhibitor 3)
- YBX1 (Y-box binding protein 1)
- ANXA1 (annexin A1)
- GINM1 (glycosylated integral membrane protein 1)
- TPM1 (tropomyosin 1)
- PCBP1 (poly(rC) binding protein 1)
- RPS4X (ribosomal protein S4 X-linked)
- RPL6 (ribosomal protein L6)
- EXOC5 (exocyst complex component 5)
- PCF11 (PCF11 cleavage and polyadenylation factor subunit)
- SRSF8 (serine and arginine rich splicing factor 8)
- RNASE7 (ribonuclease A family member 7)
- INPP5E (inositol polyphosphate-5-phosphatase E)
- RPS23 (ribosomal protein S23)
- PAPSS2 (3'-phosphoadenosine 5'-phosphosulfate synthase 2)
- PPP3CA (protein phosphatase 3 catalytic subunit alpha)
- CSNK1G1 (casein kinase 1 gamma 1)
- UBE2E1 (ubiquitin conjugating enzyme E2 E1)
- ADGRA3 (adhesion G protein-coupled receptor A3)
- SNAP47 (synaptosome associated protein 47)
- ERH (ERH mRNA splicing and mitosis factor)
- S100A10 (S100 calcium binding protein A10)
- PITPNB (phosphatidylinositol transfer protein beta)
- SFTPA2 (surfactant protein A2)
- MRFAP1L1 (Morf4 family associated protein 1 like 1)
- RPL34 (ribosomal protein L34)
- RPS20 (ribosomal protein S20)
- PGK1 (phosphoglycerate kinase 1)
- SELENOT (selenoprotein T)
- TSR3 (TSR3 ribosome maturation factor)
- LRRC37B (leucine rich repeat containing 37B)
- ACTG1 (actin gamma 1)
- SLC30A6 (solute carrier family 30 member 6)
- SLC7A6OS (solute carrier family 7 member 6 opposite strand)
- COPA (coat protein complex I subunit alpha)
- RPS27A (ribosomal protein S27a)
- FOSL1 (FOS like 1, AP-1 transcription factor subunit)
- HADHB (hydroxyacyl-CoA dehydrogenase trifunctional multienzyme complex subunit beta)
- MTERF1 (mitochondrial transcription termination factor 1)
- DDX17 (DEAD-box helicase 17)
- TAF1D (TATA-box binding protein associated factor, RNA polymerase I subunit D)
- RPL27A (ribosomal protein L27a)
- CALCOCO1 (calcium binding and coiled-coil domain 1)
- TM9SF3 (transmembrane 9 superfamily member 3)
- WASHC5 (WASH complex subunit 5)
- SEC22C (SEC22 homolog C, vesicle trafficking protein)
- TXNRD1 (thioredoxin reductase 1)
- SELENOH (selenoprotein H)
- TPT1 (tumor protein, translationally-controlled 1)
- ZNF473 (zinc finger protein 473)
- COMMD2 (COMM domain containing 2)
- EID2 (EP300 interacting inhibitor of differentiation 2)
- MTCH1 (mitochondrial carrier 1)
- MICU1 (mitochondrial calcium uptake 1)
- SUMO1 (small ubiquitin like modifier 1)
- PYCR2 (pyrroline-5-carboxylate reductase 2)
- ADCK2 (aarF domain containing kinase 2)
- TMEM98 (transmembrane protein 98)
- GXYLT1 (glucoside xylosyltransferase 1)
- CDC42SE2 (CDC42 small effector 2)
- DDX27 (DEAD-box helicase 27)
- NME1-NME2 (NME1-NME2 readthrough)
- RPL4 (ribosomal protein L4)
- RPS12 (ribosomal protein S12)
- IFT38 (intraflagellar transport 38)
- KCNH8 (potassium voltage-gated channel subfamily H member 8)
- NPRL2 (NPR2 like, GATOR1 complex subunit)
- CIAO2A (cytosolic iron-sulfur assembly component 2A)
- YWHAQ (tyrosine 3-monooxygenase/tryptophan 5-monooxygenase activation protein theta)
- PGM1 (phosphoglucomutase 1)
- PCLAF (PCNA clamp associated factor)
- SRSF3 (serine and arginine rich splicing factor 3)
- RAP1B (RAP1B, member of RAS oncogene family)
- LYPD6 (LY6/PLAUR domain containing 6)
